Gene list: Plicamycin_KATO III
Species: Homo sapiens
Database: Harmonizome dataset Tahoe Therapeutics Tahoe 100M Perturbation Atlas
Description: Plicamycin perturbation in KATO III cell line (Tahoe Therapeutics)
Set type: drug perturbation
Association: gene-drug perturbation associations by differential expression of gene following drug perturbation
Measurement: gene expression by RNA-seq

Increased expression (100):
FGFR2, GMDS, LMO7, MAML2, EHBP1, FRMD5, ARHGAP32, ANXA2, TNIK, MECOM, PATJ, SIK3, ATF7IP2, PTK2, EMP1, PCSK5, KLF5, ZCCHC7, POF1B, SHROOM3, AOPEP, CDK6, SLK, MYO1D, TCF12,
RUNX1, CAPN8, CALM2, NEDD4L, LPP, ITGA6, SYNE2, TMC5, HUWE1, MCU, GOLGB1, COBL, XKR6, AHR, SPATA13, SLCO1B3, MED13, ASPH, EXOC4, TMTC2, FAT1, CMIP, SEPTIN9, SPIDR, MBNL1,
RABGAP1L, TAS2R14, H1-0, YAP1, MTUS1, UMAD1, CASK, KLHL29, PUM2, MKI67, PKP4, LRBA, ZFAND3, TXNRD1, PRKCA, FAM135A, SCAPER, MACF1, SIPA1L1, BIRC2, MAGI3, TRPS1, CYP3A5, ATP11A, EEF1A1,
BRAF, NF1, DENND1A, ASAP2, VTI1A, H1-4, GULP1, MYO1E, EXPH5, GDA, SUPT3H, APBB2, SH3RF1, XYLT1, ANLN, NFAT5, GNAQ, EIF4G3, TTC17, PTPRK, DLG1, SLCO1B3-SLCO1B7, PPP6R3, EPB41L1, LHFPL2

Decreased expression (100):
HSP90AB1 TMSB10 PTMA PCBP2 FTL S100A6 PGK1 RPL23 S100A10 POTEF RPL35A HSP90B1 CTNNB1 GPRC5A HSP90AA1 HMGA1 LYZ RPL19 SCD CALR PDIA4 KRT18 IFI27 KRT19 LOC112694756
PABPC1 RPS6 HLA-A NDRG1 S100P HYOU1 GAPDH SPINT2 B2M CEACAM5 ARL6IP1 SLC2A1 GARS1 RPS19 HSPA5 GSTP1 TPT1 RPLP1 ATF5 RPS3 ERO1A CLDN7 RPS12 YWHAZ EIF1
AHNAK ENO1 PKM MUC17 P4HB PERP CTNND1 CALM1 ARCN1 PPDPF YWHAB PDIA6 RPS18 SETD5 HSPD1 S100A9 ACBD3 EZR TMSB4X LIMA1 CBX3 KLK10 MUC1 JUP GNAS
CLDN4 RPS25 ACTG1 UBC RPL18 IFITM3 DSPP PSMA7 ITGB4 ESRP1 SLC25A5 WIPF2 PPP1R15A PFN1 SLC3A2 S100A11 CD9 GPX2 RPL26 TPI1 RNASE1 LAPTM4A SLC38A1 DEK HNRNPA2B1
